AD-72-MJ27_10uM
Homo sapiens, Harmonizome dataset NIBR DRUG-seq U2OS MoA Box Gene Expression Profiles

Dose=10uM, Thalidomide, Angiogenesis Inhibitors;TNF-alpha Production Inhibitors;DDB1-CRBN modulator targeting TNF, CRBN (Novartis, 5426)

Link: https://pubchem.ncbi.nlm.nih.gov/compound/5426
Set type: drug perturbation
Association: gene-drug perturbation associations by differential expression of gene following drug perturbation
Measurement: gene expression by RNA-seq

Increased expression (8):
SPCS1 RPS18 RPL15 RPS14 RPS16 MYL2 VAPA RPS27

Decreased expression (1):
LPP
